Organism: Homo sapiens
Source: Enrichr library RNAseq Automatic GEO Signatures Human
Set type: genes differentially expressed between conditions of a GEO RNA-seq study

Up-regulated or higher (250):
AXL, NEO1, KANK2, CCT8, SEC16A, CALU, MDC1, HERC2, LYAR, YWHAG, PRRC2A, AGRN, UBR4, POM121C, MT-ND2, UBE2V1, MYOF, NUP98, ACTN4, PIP5K1A, NOMO1, NAMPT, PLXNA1, AP2B1, ICMT,
HSPA5, RPS24, TPX2, CORO1C, GPRC5A, SDC3, SQLE, APLP2, YWHAQ, BRD2, SF3B3, HSP90AB1, KPNB1, TXNDC5, YWHAZ, BRD4, SAFB, ANKRD52, PPP1R10, SLC7A1, SUPT6H, KDM3B, TXNRD1, EID1, ADD1,
MT-ND4, PPRC1, IGF2R, KDM2A, MLEC, OSMR, PXN, HNRNPK, SREBF2, PI4KA, DNMT1, SMG7, NUP210, EIF4G1, SRRM1, NCAPD2, NUCLEOLIN, APP, LAMA1, GTF3C1, MGAT2, POLR2A, PDCD11, ERGIC1, PTPRS,
NDST1, SRP54, EIF4G2, CBX1, HSPD1, CHD3, ZBTB4, HTT, VCL, CLINT1, GLG1, NPEPPS, MCFD2, IARS1, CANX, RCN1, STXBP1, MT-CO1, STAT3, BCL9L, FAM168A, RERE, TMPO, CSNK2A1, RPS3A,
OSBP, SFPQ, TJP2, MKI67, CLSTN1, TFG, ANKRD1, HSPA9, PTGES3, HNRNPR, ETV5, RPA1, DIAPH1, ICAM1, STK24, GBF1, GORASP2, CMIP, MTRNR2L12, HSP90B1, PRRC2B, SRRM2, NPC1, KIRREL1, PABPC1,
LAMC1, TAPBP, GOLM1, HDLBP, PAIP1, ATP2A2, CCT5, AHNAK2, PACS1, SEC24C, LYPLA1, MT-CYB, SLC41A1, RNF213, COPA, CHD4, RBBP4, USP22, NOMO2, NCOR2, SMARCC2, SCD, SLC39A14, SNRNP200, ILF3,
B2M, HCFC1, TMBIM6, CABIN1, FASN, HSP90AA1, CTNNA1, MTOR, LRRK1, CXCL8, PAM, BLTP2, RRBP1, UBAP2, VDAC1, ITGB1, GNS, PTPN1, MYO9B, TRIO, PRPF8, SELENOF, JUP, WASF2, CYTH3,
MICAL3, KIAA0319L, SLC7A5, MTHFD1, PLEC, CRKL, HNRNPU, MBTPS1, MYH9, THRAP3, SPAG5, SPTBN1, ALDH18A1, ACACA, SPTAN1, SLC35E1, RPS7, LRP1, FUBP3, POLE3, HSPG2, CALM2, BAZ2A, RTN4, AP3D1,
PDIA3, GCN1, RAP1GAP2, TRIM25, SAMD4B, ACTR2, PTPRF, LASP1, NOLC1, MAP4, MAGED1, MYH10, MSN, YWHAE, LAMA5, HHLA1, ECE1, COPB2, NFIC, DYNC1H1, CTNND1, DAG1, GATAD2A, MT-ND1, KHDRBS1,
CDC42BPB, SAFB2, WWC1, ATP1A1, HADHA, GTPBP4, EIF3L, ADAR, NUP214, FGFR1, RBFOX2, SND1, EIF4B, COL18A1, GALNT2, NUP188, POM121, XPO6, KMT2D, HUWE1, G3BP2, RPS6, EEF1A1, RPN2, LARP1

Down-regulated or lower (250):
CCDC124, GADD45GIP1, THAP7, UBXN1, KRT7, RPL30, EIF6, H2AJ, GRHPR, ATP6V0B, RNF187, PKM, GSDMD, ROMO1, SDHC, RPL8, SNX17, SLC25A6, RPLP0, IRAK1, EEF1G, ADRM1, HLA-A, FDPS, CDKN2A,
MAF1, EIF5A, SLC39A1, TUBB3, ACADVL, DCTN3, GNL1, PSMB7, SH3GLB2, ATP6V1F, ACTG1, POMGNT1, BABAM1, TUBA1C, NDUFA13, UBA52, NDUFS8, MYBL2, NOP53, POLD2, RPS16, PHB1, MRPL24, PSMD2, NME4,
NDUFV1, ARL6IP4, AC012314.4, TPI1, STOML2, EEF1A2, THOP1, EEF1D, GSTP1, IER3, TMEM141, SNRPB, EIF3G, AC012314.2, CHCHD2, ENO1, SLC4A2, GPS1, FTH1, RPL15, PRMT1, AKR1B1, FKBP8, COX4I1, DPP7,
CYC1, C12orf57, SERF2, TNIP1, SH3BGRL3, NDUFS6, RPS14, GIPC1, NAA38, EDF1, MYL6, AC004057.1, RPL13A, RPL9P8, NME1, TMED3, UBE2M, ATP5F1B, RPS17, GAPDH, RPL18A, MYDGF, CLTB, PFDN5, PPP1CA,
CSRP1, CCT7, RPS15A, MRPS18A, BLVRB, TAGLN2, VPS51, RPL18, OAZ1, NELFE, PRELID1, PSMD8, PGK1, FTL, CCDC85B, RUVBL2, ASL, KRT18, S100A6, PSMB6, ARPC1B, UBE2S, MZT2B, CAPNS1, IL32,
MIF, CFL1, AP1S1, FLOT1, UCHL1, LMNA, TMSB10, TNFRSF12A, AC012314.1, RNF5, AIP, RPL3, RPL28, RPL35, RPS2P5, CDC34, RPSA, AC012314.6, RPS11, ELOB, RPS2, PSMD3, DBNL, H1-10, ID3,
RACK1, MRPL12, PRDX2, LGALS1, AURKAIP1, RPS6KB2, CUEDC2, FAU, ARF5, CLIC1, NQO1, RPS18, RPLP2, TUFM, TUBA1B, TMED9, LMAN2, DRAP1, RPL37A, RPL27A, TUBB4B, LONP1, RPL29, RPL41, NAXE,
RPL7A, PPP4C, RPS19, RPS15, RPS10, APEH, PIN1, NOSIP, FLOT2, PFN1, AC012314.5, PFKP, AHCY, BCL7C, NOC2L, PHPT1, GPX1, SCAND1, PSMB3, SSNA1, DGCR6L, PKN1, RAB1B, PRDX5, RPLP1,
RHOC, RPL10, STUB1, S100A11, PPP1R14B, MCM7, GUK1, RPS3, HAX1, ALYREF, TWF2, MRPL28, HDGF, MYL9, AC012314.3, DYNC2I2, GPX4, DPM3, RPL13, FANCG, RPL36, TKT, CD320, MT-ND3, NDUFB8,
PUF60, COPS6, RPS9, FIS1, UQCRC1, TRIR, NME2, SELENOM, GNB2, WDR18, BAD, ITM2C, TADA3, ATP6V0C, UBXN6, NDUFA11, CD63, RNASEK, RPS5, SQSTM1, TK1, CREB3, ALDOA, AC010970.2, UBB

Set: Pc-3M-1E8 Transcriptome GSE143451 1
Study: GSE143451
